# H-1152

Organism: Homo sapiens
Source: Harmonizome dataset DeepCoverMOA Drug Mechanisms of Action
Set type: drug perturbation
Association: gene-small molecule associations by differential expression of gene following small molecule perturbation
Measurement: protein expression by mass spectrometry

High expression (100):
- PTPN21 (protein tyrosine phosphatase non-receptor type 21)
- KALRN (kalirin RhoGEF kinase)
- SKIL (SKI like proto-oncogene)
- ZSWIM6 (zinc finger SWIM-type containing 6)
- ADCY10 (adenylate cyclase 10)
- ICAM1 (intercellular adhesion molecule 1)
- NR1D2 (nuclear receptor subfamily 1 group D member 2)
- DALRD3 (DALR anticodon binding domain containing 3)
- ST6GAL1 (ST6 beta-galactoside alpha-2,6-sialyltransferase 1)
- SYN2 (synapsin II)
- HRH1 (histamine receptor H1)
- VAV1 (vav guanine nucleotide exchange factor 1)
- PRG4 (proteoglycan 4)
- CILK1 (ciliogenesis associated kinase 1)
- CCNQ (cyclin Q)
- TTLL4 (tubulin tyrosine ligase like 4)
- NPDC1 (neural proliferation, differentiation and control 1)
- RNF130 (ring finger protein 130)
- COL6A2 (collagen type VI alpha 2 chain)
- ADCK5 (aarF domain containing kinase 5)
- PRKCH (protein kinase C eta)
- ZBED8 (zinc finger BED-type containing 8)
- ZNF587 (zinc finger protein 587)
- FAM53C (family with sequence similarity 53 member C)
- ENTPD7 (ectonucleoside triphosphate diphosphohydrolase 7)
- MIS12 (MIS12 kinetochore complex component)
- MAP1LC3B2 (microtubule associated protein 1 light chain 3 beta 2)
- TIMM22 (translocase of inner mitochondrial membrane 22)
- TCP11L1 (t-complex 11 like 1)
- MYNN (myoneurin)
- GREB1L (GREB1 like retinoic acid receptor coactivator)
- DNPEP (aspartyl aminopeptidase)
- NRXN3 (neurexin 3)
- LMOD1 (leiomodin 1)
- SMIM19 (small integral membrane protein 19)
- PTPN18 (protein tyrosine phosphatase non-receptor type 18)
- BRD7 (bromodomain containing 7)
- FAM110A (family with sequence similarity 110 member A)
- FBRSL1 (fibrosin like 1)
- MRFAP1 (Morf4 family associated protein 1)
- MITD1 (microtubule interacting and trafficking domain containing 1)
- RNF220 (ring finger protein 220)
- KLK10 (kallikrein related peptidase 10)
- ZNF124 (zinc finger protein 124)
- TRIM37 (tripartite motif containing 37)
- ITFG2 (integrin alpha FG-GAP repeat containing 2)
- SH3BP2 (SH3 domain binding protein 2)
- C19orf47 (chromosome 19 open reading frame 47)
- ZNF611 (zinc finger protein 611)
- GNG5 (G protein subunit gamma 5)
- RUSC1 (RUN and SH3 domain containing 1)
- TIFA (TRAF interacting protein with forkhead associated domain)
- SINHCAF (SIN3-HDAC complex associated factor)
- ALDH8A1 (aldehyde dehydrogenase 8 family member A1)
- DNAH6 (dynein axonemal heavy chain 6)
- DCAF10 (DDB1 and CUL4 associated factor 10)
- ZNF658 (zinc finger protein 658)
- TIPE1 (TNF alpha induced protein 8 like 1)
- ZNF483 (zinc finger protein 483)
- SFI1 (SFI1 centrin binding protein)
- ZNF431 (zinc finger protein 431)
- AMMECR1L (AMMECR1 like)
- FANCL (FA complementation group L)
- GUCD1 (guanylyl cyclase domain containing 1)
- ATG2B (autophagy related 2B)
- BICRAL (BICRA like chromatin remodeling complex associated protein)
- FZD2 (frizzled class receptor 2)
- JMJD8 (jumonji domain containing 8)
- YJU2B (YJU2 splicing factor homolog B)
- MARK4 (microtubule affinity regulating kinase 4)
- CLGN (calmegin)
- CCDC158 (coiled-coil domain containing 158)
- C2orf42 (chromosome 2 open reading frame 42)
- UVRAG (UV radiation resistance associated)
- CEP128 (centrosomal protein 128)
- CAPN6 (calpain 6)
- ZNF414 (zinc finger protein 414)
- SPIRE1 (spire type actin nucleation factor 1)
- TM2D3 (TM2 domain containing 3)
- SPPL2A (signal peptide peptidase like 2A)
- MSLN (mesothelin)
- RBM3 (RNA binding motif protein 3)
- ZNF100 (zinc finger protein 100)
- APLF (aprataxin and PNKP like factor)
- COMTD1 (catechol-O-methyltransferase domain containing 1)
- SEMA6B (semaphorin 6B)
- HSPG2 (heparan sulfate proteoglycan 2)
- POLE4 (DNA polymerase epsilon 4, accessory subunit)
- CCN3 (cellular communication network factor 3)
- SGMS2 (sphingomyelin synthase 2)
- ATF6B (activating transcription factor 6 beta)
- IQCB1 (IQ motif containing B1)
- SLC25A30 (solute carrier family 25 member 30)
- ARHGEF10L (Rho guanine nucleotide exchange factor 10 like)
- PLEK (pleckstrin)
- PCNX3 (pecanex 3)
- FBXL2 (F-box and leucine rich repeat protein 2)
- COPS4 (COP9 signalosome subunit 4)
- FGF2 (fibroblast growth factor 2)
- GPATCH4 (G-patch domain containing 4 (gene/pseudogene))

Low expression (100):
- FADS3 (fatty acid desaturase 3)
- HEXA (hexosaminidase subunit alpha)
- ZNF503 (zinc finger protein 503)
- CCDC15 (coiled-coil domain containing 15)
- CALU (calumenin)
- SOX13 (SRY-box transcription factor 13)
- CNEP1R1 (CTD nuclear envelope phosphatase 1 regulatory subunit 1)
- E2F2 (E2F transcription factor 2)
- MAGEE1 (MAGE family member E1)
- MEX3A (mex-3 RNA binding family member A)
- CES2 (carboxylesterase 2)
- GLMP (glycosylated lysosomal membrane protein)
- ZNF480 (zinc finger protein 480)
- S100A3 (S100 calcium binding protein A3)
- BRWD1 (bromodomain and WD repeat domain containing 1)
- BSDC1 (BSD domain containing 1)
- COPRS (coordinator of PRMT5 and differentiation stimulator)
- YAE1 (YAE1 maturation factor of ABCE1)
- ADCY7 (adenylate cyclase 7)
- FGFR1OP2 (FGFR1 oncogene partner 2)
- TNIP2 (TNFAIP3 interacting protein 2)
- FGA (fibrinogen alpha chain)
- DNAJB9 (DnaJ heat shock protein family (Hsp40) member B9)
- COL6A3 (collagen type VI alpha 3 chain)
- IFT43 (intraflagellar transport 43)
- AHI1 (Abelson helper integration site 1)
- NOL3 (nucleolar protein 3)
- CCDC167 (coiled-coil domain containing 167)
- ATXN1L (ataxin 1 like)
- PRNP (prion protein (Kanno blood group))
- KDELR3 (KDEL endoplasmic reticulum protein retention receptor 3)
- SULF2 (sulfatase 2)
- TMEM40 (transmembrane protein 40)
- ZNF646 (zinc finger protein 646)
- SLC35A3 (solute carrier family 35 member A3)
- GAREM1 (GRB2 associated regulator of MAPK1 subtype 1)
- ZNF579 (zinc finger protein 579)
- S100A2 (S100 calcium binding protein A2)
- ATP6V1F (ATPase H+ transporting V1 subunit F)
- ATP2C2 (ATPase secretory pathway Ca2+ transporting 2)
- KATNIP (katanin interacting protein)
- MBP (myelin basic protein)
- SNX19 (sorting nexin 19)
- ODF2L (outer dense fiber of sperm tails 2 like)
- LRFN4 (leucine rich repeat and fibronectin type III domain containing 4)
- PIGX (phosphatidylinositol glycan anchor biosynthesis class X)
- SH2B3 (SH2B adaptor protein 3)
- CDA (cytidine deaminase)
- IKZF5 (IKAROS family zinc finger 5)
- MICB (MHC class I polypeptide-related sequence B)
- YIPF1 (Yip1 domain family member 1)
- FAT2 (FAT atypical cadherin 2)
- ERCC6 (ERCC excision repair 6, chromatin remodeling factor)
- MSRB2 (methionine sulfoxide reductase B2)
- RNF126 (ring finger protein 126)
- DCAF4 (DDB1 and CUL4 associated factor 4)
- ZYX (zyxin)
- ZBTB6 (zinc finger and BTB domain containing 6)
- CSNK1G3 (casein kinase 1 gamma 3)
- ZNF444 (zinc finger protein 444)
- ACTBL2 (actin beta like 2)
- BAG3 (BAG cochaperone 3)
- OSTF1 (osteoclast stimulating factor 1)
- COA4 (cytochrome c oxidase assembly factor 4 homolog)
- YPEL5 (yippee like 5)
- BCL9 (BCL9 transcription coactivator)
- CLTA (clathrin light chain A)
- DUSP5 (dual specificity phosphatase 5)
- HPCAL1 (hippocalcin like 1)
- OPTN (optineurin)
- CERS6 (ceramide synthase 6)
- ANXA6 (annexin A6)
- SLC43A2 (solute carrier family 43 member 2)
- ENO1 (enolase 1)
- ZNF136 (zinc finger protein 136)
- PRSS12 (serine protease 12)
- PWWP2B (PWWP domain containing 2B)
- CYP1A1 (cytochrome P450 family 1 subfamily A member 1)
- ZNF618 (zinc finger protein 618)
- PCOLCE2 (procollagen C-endopeptidase enhancer 2)
- PIM1 (Pim-1 proto-oncogene, serine/threonine kinase)
- RILPL2 (Rab interacting lysosomal protein like 2)
- TSPAN5 (tetraspanin 5)
- PPP1R11 (protein phosphatase 1 regulatory inhibitor subunit 11)
- SLC12A8 (solute carrier family 12 member 8)
- HEXB (hexosaminidase subunit beta)
- POMP (proteasome maturation protein)
- HEBP2 (heme binding protein 2)
- TMPPE (transmembrane protein with metallophosphoesterase domain)
- CAB39L (calcium binding protein 39 like)
- UPF3A (UPF3A regulator of nonsense mediated mRNA decay)
- MACF1 (microtubule actin crosslinking factor 1)
- CPAP (centrosome assembly and centriole elongation protein)
- FGF19 (fibroblast growth factor 19)
- LRIG2 (leucine rich repeats and immunoglobulin like domains 2)
- ALG12 (ALG12 alpha-1,6-mannosyltransferase)
- ANKH (ANKH inorganic pyrophosphate transport regulator)
- ABCC9 (ATP binding cassette subfamily C member 9)
- BLOC1S3 (biogenesis of lysosomal organelles complex 1 subunit 3)
- BHLHA15 (basic helix-loop-helix family member a15)

Link: https://pubchem.ncbi.nlm.nih.gov/compound/448043
